# BB-52-UP66_1uM

Organism: Homo sapiens
Source: Harmonizome dataset NIBR DRUG-seq U2OS MoA Box Gene Expression Profiles
Set type: drug perturbation
Association: gene-drug perturbation associations by differential expression of gene following drug perturbation
Measurement: gene expression by RNA-seq

Dose=1uM, Bopindolol, beta1-Adrenoceptor Antagonists targeting ADRB1 (Novartis, 44112)

Increased expression (7):
- COX7C (cytochrome c oxidase subunit 7C)
- RPS28 (ribosomal protein S28)
- KRT18 (keratin 18)
- ELOB (elongin B)
- KDM5B (lysine demethylase 5B)
- RPL35 (ribosomal protein L35)
- SLC3A2 (solute carrier family 3 member 2)

Decreased expression (3):
- DCUN1D4 (defective in cullin neddylation 1 domain containing 4)
- PPP1R2 (protein phosphatase 1 regulatory inhibitor subunit 2)
- CDK13 (cyclin dependent kinase 13)

Link: https://pubchem.ncbi.nlm.nih.gov/compound/44112
